# Fusidic acid_NCI-H1573

Organism: Homo sapiens
Source: Harmonizome dataset Tahoe Therapeutics Tahoe 100M Perturbation Atlas
Set type: drug perturbation
Association: gene-drug perturbation associations by differential expression of gene following drug perturbation
Measurement: gene expression by RNA-seq

Fusidic acid perturbation in NCI-H1573 cell line (Tahoe Therapeutics)

Increased expression (100):
SLTM, GRAMD1B, ELL2, CEMIP, SEMA3C, MCL1, HIVEP2, PM20D1, PDE4D, AGO2, SPAG9, DSCAM, MT2A, PITPNC1, HNRNPA2B1, TOP1, INTS6, CXCL8, NFKB1, ENO1, TBC1D22A, HOMER1, ARIH1, MYH9, MAP7,
NAMPT, BMP6, ITGA2, RUNX1, KCNMA1, RPS3, VMP1, NABP1, LAMA4, NR4A3, HSPA8, MCTP1, NSUN6, HSP90AA1, GBE1, AREG, BCAR3, SIK3, SAMD4A, GLS2, DOCK5, ITGB1, DTNA, NR3C1, FNDC3A,
ABL2, NEDD4L, RABGEF1, ZSWIM6, PKM, CES1, JMJD1C, DYNC1H1, ABTB2, ATP2B1, NAP1L1, DNAJC3, EXT1, SMOC1, HNRNPU, GPATCH2L, TNFAIP8, KYNU, MACF1, STAT1, CSNK1A1, BNIP3L, FZR1, ERRFI1, ETS1,
SMYD3, OGT, DDX5, KIAA1217, USP9X, SFPQ, PYGL, HYOU1, RPL41, HSP90AB1, IMMP2L, SMAD3, LRP12, PRELID2, ATP1B3, RPL4, RNF213, VCL, RPS12, RAD51B, PDLIM5, MYO1E, DST, WWOX, NR4A1

Decreased expression (100):
ERO1A, EGFR, GAPDH, NDRG1, CAV1, TMSB10, ACTG1, GPRC5A, PTPRM, ZMYND8, S100A10, ASPH, KRT7, PATJ, CEACAM6, IGFBP3, ATP1B1, CCND1, TXNRD1, CEACAM5, RAB27B, GNPDA1, KRT18, AHNAK, ANXA2,
LAMC2, EGR1, TMEM165, AKR1C1, CST3, CD55, P4HA1, CAV2, MYL12A, PARD3, TNS3, RIN2, PTMA, HDLBP, GCLC, S100A6, WASF2, SCD, HLA-B, SCEL, LMO7, LIMCH1, IGFBP5, SEMA4B, SLC38A1,
MGAT4C, TMTC2, BIRC6, P4HB, TPM4, GNAS, TRIM56, BRWD1, ABCC3, KRT8, PERP, MAP3K5, FLNB, KRT19, DSG2, HMGA1, TMOD3, SBF2, ACSL3, PARP14, AGR2, PTGS2, HM13, ARHGAP32, SLMAP,
SPTSSA, CBL, BAZ2A, CUX1, AGAP1, SERPINB1, RIOK3, KMT2A, KDM2A, TPD52, CP, AHNAK2, BMP7, TBC1D8, TAOK3, SREBF2, CD99, SPIRE1, ADGRF1, IQGAP1, PDIA3, MAML2, LDHA, KPNB1, BMPR2
